Gene set: Genes Up-Regulated By 1.0 Mg/Kg PDE10A Inhibitor In Striatum Of HdhQ175 Mice GSE89505
Species: Mus musculus
Database: Enrichr library HDSigDB Mouse 2021
Study: GSE89505
Set type: gene signatures collected for Huntington's disease research
Resource: https://www.hdinhd.org/

Genes (90):
- Slc25a25 (solute carrier family 25 (mitochondrial carrier, phosphate carrier), member 25)
- Yjefn3 (YjeF N-terminal domain containing 3)
- Batf3 (basic leucine zipper transcription factor, ATF-like 3)
- Ccl3 (C-C motif chemokine ligand 3)
- Vgf (VGF nerve growth factor inducible)
- Art1 (ADP-ribosyltransferase 1)
- Dusp5 (dual specificity phosphatase 5)
- Fscn2 (fascin actin-bundling protein 2)
- Sik1 (salt inducible kinase 1)
- Spag6l (sperm associated antigen 6-like)
- Egr2 (early growth response 2)
- Plaat5 (phospholipase A and acyltransferase 5)
- Asb10 (ankyrin repeat and SOCS box-containing 10)
- Adrb1 (adrenergic receptor, beta 1)
- Capstert (catsper channel auxiliary subunit tau)
- Egr3 (early growth response 3)
- Ltb4r2 (leukotriene B4 receptor 2)
- Tiparp (TCDD-inducible poly(ADP-ribose) polymerase)
- Rcvrn (recoverin)
- Mnt (max binding protein)
- Tas1r2 (taste receptor, type 1, member 2)
- Depp1 (DEPP1 autophagy regulator)
- Pnmt (phenylethanolamine-N-methyltransferase)
- Sertad1 (SERTA domain containing 1)
- Acmsd (amino carboxymuconate semialdehyde decarboxylase)
- Dusp1 (dual specificity phosphatase 1)
- Usp44 (ubiquitin specific peptidase 44)
- Lcn2 (lipocalin 2)
- Qprt (quinolinate phosphoribosyltransferase)
- Arc (activity regulated cytoskeletal-associated protein)
- Nfkbid (nuclear factor of kappa light polypeptide gene enhancer in B cells inhibitor, delta)
- Muc1 (mucin 1, transmembrane)
- Dusp6 (dual specificity phosphatase 6)
- Hic1 (hypermethylated in cancer 1)
- Fosl2 (fos-like antigen 2)
- Npb (neuropeptide B)
- Sctr (secretin receptor)
- Klf14 (Kruppel-like transcription factor 14)
- Tlr8 (toll-like receptor 8)
- Kdm6b (KDM1 lysine (K)-specific demethylase 6B)
- Amigo3 (adhesion molecule with Ig like domain 3)
- Liph (lipase H)
- Slc16a8 (solute carrier family 16 (monocarboxylic acid transporters), member 8)
- Spata2l (spermatogenesis associated 2-like)
- Bcl3 (B cell leukemia/lymphoma 3)
- Cish (cytokine inducible SH2-containing protein)
- Slc9a3 (solute carrier family 9 (sodium/hydrogen exchanger), member 3)
- Loxhd1 (lipoxygenase homology domains 1)
- Gpr19 (G protein-coupled receptor 19)
- Ccdc188 (coiled-coil domain containing 188)
- Rps13 (ribosomal protein S13)
- Nrtn (neurturin)
- Cbx8 (chromobox 8)
- Irs2 (insulin receptor substrate 2)
- Egr4 (early growth response 4)
- Gadd45b (growth arrest and DNA-damage-inducible 45 beta)
- Sucnr1 (succinate receptor 1)
- Afm (afamin)
- Gpr3 (G-protein coupled receptor 3)
- Prnd (prion like protein doppel)
- Avil (advillin)
- Rel (Rel proto-oncogene, NFKB subunit)
- Nr4a1 (nuclear receptor subfamily 4, group A, member 1)
- Nab2 (Ngfi-A binding protein 2)
- Calhm3 (calcium homeostasis modulator 3)
- Plk3 (polo like kinase 3)
- Ptprcap (protein tyrosine phosphatase receptor type C polypeptide-associated protein)
- Junb (jun B proto-oncogene, AP-1 transcription factor subunit)
- Rab44 (RAB44, member RAS oncogene family)
- Nrn1l (neuritin 1-like)
- Per1 (period circadian clock 1)
- Bhlhe40 (basic helix-loop-helix family, member e40)
- Ager (advanced glycosylation end product-specific receptor)
- Dnajb5 (DnaJ heat shock protein family (Hsp40) member B5)
- Asb14 (ankyrin repeat and SOCS box-containing 14)
- Kdf1 (keratinocyte differentiation factor 1)
- Phlda1 (pleckstrin homology like domain, family A, member 1)
- Dusp2 (dual specificity phosphatase 2)
- H3c15 (H3 clustered histone 15)
- Kcnk7 (potassium channel, subfamily K, member 7)
- Fos (Fos proto-oncogene, AP-1 transcription factor subunit)
- Per2 (period circadian clock 2)
- Lrrc26 (leucine rich repeat containing 26)
- Csrnp1 (cysteine-serine-rich nuclear protein 1)
- Midn (midnolin)
- Stx11 (syntaxin 11)
- Egr1 (early growth response 1)
- Klf10 (Kruppel-like transcription factor 10)
- Stk40 (serine/threonine kinase 40)
- Cox7b2 (cytochrome c oxidase subunit 7B2)
